ERK5-IN-2_HEC-1-A
Homo sapiens, Harmonizome dataset Tahoe Therapeutics Tahoe 100M Perturbation Atlas

ERK5-IN-2 perturbation in HEC-1-A cell line (Tahoe Therapeutics)

Set type: drug perturbation
Association: gene-drug perturbation associations by differential expression of gene following drug perturbation
Measurement: gene expression by RNA-seq

Increased expression (100):
HSP90B1, EEF2, HSPA5, PPP1R15A, HSP90AB1, MYH9, GOLGA4, APP, CALR, CANX, HIVEP2, GOLGB1, FHIP1A, SPTAN1, DYNC1H1, TTC3, FLNA, ITPR3, NPM1, HSPA8, FNDC3B, BHLHE40, RPL13A, ERO1A, NFKBIA,
FTH1, SPTBN1, ANKRD33B, ANXA2, SMAD3, EIF1, PLEC, DDIT4, LDHA, SEC24D, GFPT1, HDLBP, TRIO, SPAG9, LAMB3, ANXA1, AHNAK2, CRIM1, HELZ, FOSB, AKAP9, EIF4H, SHB, MLF1, PDIA4,
RUNX1, IARS1, NEDD4L, EEF1G, TMSB4X, DSG2, FNBP1L, WWC1, PDIA3, ZNF292, EEF1A1, PDIA6, DNAJC3, PCBP2, CREB5, ICAM1, DSPP, ABTB2, APLP2, ERRFI1, CLIP2, KDM3A, LCORL, SYNE2, PGK1,
MYL6, RPL29, TMF1, ITGB8, SEC31A, KIF5B, RLF, SQSTM1, MACF1, P4HB, NAMPT, LMAN1, MBNL2, DHRS3, TPD52, HYOU1, BTAF1, COG6, PEAK1, RPS3, TFG, NAP1L1, IRF1, EIF3A, TNFAIP3

Decreased expression (100):
- TMSB10 (thymosin beta 10)
- MT2A (metallothionein 2A)
- HMGA1 (high mobility group AT-hook 1)
- DCBLD2 (discoidin, CUB and LCCL domain containing 2)
- POTEF (POTE ankyrin domain family member F)
- RHEX (regulator of hemoglobinization and erythroid cell expansion)
- RPL35A (ribosomal protein L35a)
- NUCKS1 (nuclear casein kinase and cyclin dependent kinase substrate 1)
- GAPDH (glyceraldehyde-3-phosphate dehydrogenase)
- VCL (vinculin)
- IMMP2L (inner mitochondrial membrane peptidase subunit 2)
- TPM4 (tropomyosin 4)
- TOP2A (DNA topoisomerase II alpha)
- BICD1 (BICD cargo adaptor 1)
- TBC1D5 (TBC1 domain family member 5)
- UBE2E2 (ubiquitin conjugating enzyme E2 E2)
- DLC1 (DLC1 Rho GTPase activating protein)
- DIAPH3 (diaphanous related formin 3)
- PFN1 (profilin 1)
- PTMA (prothymosin alpha)
- HMGA2 (high mobility group AT-hook 2)
- ZFP36L1 (ZFP36 like 1 zinc finger CCCH-type)
- S100A9 (S100 calcium binding protein A9)
- RBMS3 (RNA binding motif single stranded interacting protein 3)
- PCED1B (PC-esterase domain containing 1B)
- RAD51B (RAD51 paralog B)
- PMEPA1 (prostate transmembrane protein, androgen induced 1)
- ASPH (aspartate beta-hydroxylase)
- ZBTB20 (zinc finger and BTB domain containing 20)
- ATG7 (autophagy related 7)
- FHIT (fragile histidine triad diadenosine triphosphatase)
- PKM (pyruvate kinase M1/2)
- CCND1 (cyclin D1)
- UBE2D2 (ubiquitin conjugating enzyme E2 D2)
- GNB1 (G protein subunit beta 1)
- ITGA6 (integrin subunit alpha 6)
- UACA (uveal autoantigen with coiled-coil domains and ankyrin repeats)
- BRIP1 (BRCA1 interacting DNA helicase 1)
- RBM25 (RNA binding motif protein 25)
- PSD3 (pleckstrin and Sec7 domain containing 3)
- APOLD1 (apolipoprotein L domain containing 1)
- LPP (LIM domain containing preferred translocation partner in lipoma)
- S100A6 (S100 calcium binding protein A6)
- RPS21 (ribosomal protein S21)
- CD44 (CD44 molecule (IN blood group))
- NF1 (neurofibromin 1)
- SETD5 (SET domain containing 5)
- SMYD3 (SET and MYND domain containing 3)
- TUBA1B (tubulin alpha 1b)
- SVIL (supervillin)
- HNRNPA2B1 (heterogeneous nuclear ribonucleoprotein A2/B1)
- CENPF (centromere protein F)
- SPINT2 (serine peptidase inhibitor, Kunitz type 2)
- TCERG1 (transcription elongation regulator 1)
- KPNB1 (karyopherin subunit beta 1)
- CSNK1A1 (casein kinase 1 alpha 1)
- PTK2 (protein tyrosine kinase 2)
- PATJ (PATJ crumbs cell polarity complex component)
- PRR11 (proline rich 11)
- MAML2 (mastermind like transcriptional coactivator 2)
- CBX3 (chromobox 3)
- RPS24 (ribosomal protein S24)
- ZNF148 (zinc finger protein 148)
- RPS6 (ribosomal protein S6)
- ANXA3 (annexin A3)
- SCLT1 (sodium channel and clathrin linker 1)
- RPL9 (ribosomal protein L9)
- HMGB1 (high mobility group box 1)
- AGAP1 (ArfGAP with GTPase domain, ankyrin repeat and PH domain 1)
- HNRNPD (heterogeneous nuclear ribonucleoprotein D)
- MACROH2A1 (macroH2A.1 histone)
- SH3KBP1 (SH3 domain containing kinase binding protein 1)
- SRGAP1 (SLIT-ROBO Rho GTPase activating protein 1)
- ARL4C (ARF like GTPase 4C)
- ATRX (ATRX chromatin remodeler)
- LRBA (LPS responsive beige-like anchor protein)
- SSH2 (slingshot protein phosphatase 2)
- LRRFIP1 (LRR binding FLII interacting protein 1)
- F3 (coagulation factor III, tissue factor)
- SMC4 (structural maintenance of chromosomes 4)
- DCAF7 (DDB1 and CUL4 associated factor 7)
- BPTF (bromodomain PHD finger transcription factor)
- ARPC2 (actin related protein 2/3 complex subunit 2)
- KRT19 (keratin 19)
- SLC38A2 (solute carrier family 38 member 2)
- RAB7A (RAB7A, member RAS oncogene family)
- PCNX4 (pecanex 4)
- SMARCC1 (SWI/SNF related BAF chromatin remodeling complex subunit C1)
- THOC2 (THO complex subunit 2)
- N4BP2L2 (NEDD4 binding protein 2 like 2)
- ZMYND8 (zinc finger MYND-type containing 8)
- PRELID2 (PRELI domain containing 2)
- PHLDB2 (pleckstrin homology like domain family B member 2)
- MACROD2 (mono-ADP ribosylhydrolase 2)
- UBE2K (ubiquitin conjugating enzyme E2 K)
- ERBIN (erbb2 interacting protein)
- SH3TC2 (SH3 domain and tetratricopeptide repeats 2)
- WWOX (WW domain containing oxidoreductase)
- YWHAB (tyrosine 3-monooxygenase/tryptophan 5-monooxygenase activation protein beta)
- S100A4 (S100 calcium binding protein A4)
